CPC014 VCAP 6H-r3904-10.0
Homo sapiens, Enrichr library LINCS L1000 Chem Pert

Set type: genes differentially expressed after treatment with a drug or compound
Resource: https://clue.io/

Up-regulated or higher (25):
- KBTBD2 (kelch repeat and BTB domain containing 2)
- NPY (neuropeptide Y)
- GJD2 (gap junction protein delta 2)
- ASAP2 (ArfGAP with SH3 domain, ankyrin repeat and PH domain 2)
- ZNHIT2 (zinc finger HIT-type containing 2)
- PRNP (prion protein (Kanno blood group))
- ZWILCH (zwilch kinetochore protein)
- PIGF (phosphatidylinositol glycan anchor biosynthesis class F)
- TM4SF1 (transmembrane 4 L six family member 1)
- CUL9 (cullin 9)
- CGA (glycoprotein hormones, alpha polypeptide)
- TM9SF2 (transmembrane 9 superfamily member 2)
- BMP3 (bone morphogenetic protein 3)
- NRSN2 (neurensin 2)
- YIPF1 (Yip1 domain family member 1)
- DDX42 (DEAD-box helicase 42)
- TCF12 (transcription factor 12)
- WASHC3 (WASH complex subunit 3)
- ARHGEF18 (Rho/Rac guanine nucleotide exchange factor 18)
- IL22RA1 (interleukin 22 receptor subunit alpha 1)
- PRKCI (protein kinase C iota)
- NRTN (neurturin)
- ALOX5AP (arachidonate 5-lipoxygenase activating protein)
- ZNHIT6 (zinc finger HIT-type containing 6)
- GNAT1 (G protein subunit alpha transducin 1)

Down-regulated or lower (16):
- ALDH4A1 (aldehyde dehydrogenase 4 family member A1)
- CDK10 (cyclin dependent kinase 10)
- CD84 (CD84 molecule)
- PSMC6 (proteasome 26S subunit, ATPase 6)
- CNOT4 (CCR4-NOT transcription complex subunit 4)
- AZI2 (5-azacytidine induced 2)
- GRK3 (G protein-coupled receptor kinase 3)
- ACTG1 (actin gamma 1)
- DNAJC4 (DnaJ heat shock protein family (Hsp40) member C4)
- OXCT1 (3-oxoacid CoA-transferase 1)
- ECEL1 (endothelin converting enzyme like 1)
- EML3 (EMAP like 3)
- ACSL5 (acyl-CoA synthetase long chain family member 5)
- KDELR2 (KDEL endoplasmic reticulum protein retention receptor 2)
- UTP25 (UTP25 small subunit processome component)
- EED (embryonic ectoderm development)
